TP63_NULL MUTATION_GDS1434_308_mouse_Skin at embryonic age E18.5
Mus musculus (genes given as human orthologs), Harmonizome dataset GEO Signatures of Differentially Expressed Genes for Gene Perturbations

Study: GDS1434
Link: http://www.ncbi.nlm.nih.gov/geo/query/acc.cgi?acc=GDS1434
Set type: gene perturbation
Association: gene-gene associations by differential expression of gene A following perturbation of gene B
Measurement: gene expression by microarray

Increased expression (209):
PRDX6, TH, TUBGCP3, PRKAR2A, CSNK2A1, LRG1, SET, ZAN, DMTN, DVL1, DNAJC3, GPR137B, BCL3, ANAPC2, GCSAM, FSTL3, KCNK3, APRT, RGS9, PLIN4, OLFM1, COCH, GAS1, KLK6, RXRG,
ID2, ARPC2, KIF5A, EIF3L, HGSNAT, PPARGC1A, ZBTB45, ADPRS, CXCL6, BMP8A, RPS10, SPP1, PPIC, RGS2, CXCL3, CHCHD10, DDX3Y, UBAP2, GIMAP4, SAG, FAM167B, GBP3, MRAS, CCR5, LTF,
PYGO2, LGALS3BP, TOP1, LDHB, SLC34A1, ADAM8, POU1F1, RPS6KC1, CD46, PLP2, FPR2, SCN7A, TNC, LILRB4, MYPOP, SELP, FPR1, PACRG, ALB, GSK3A, FAM151A, OR2H2, ZC3HC1, PITPNM1, CDIP1,
SURF1, CDH9, PFKFB1, IFIT1B, TMED4, THRSP, JARID2, FBXO15, MMP9, CCNDBP1, GBA2, ZBTB12, IRF7, UCP1, SPCS1, CCDC28B, MAPKAPK5, PCSK1, LTA4H, GALE, AAMP, C3AR1, EPHB3, DCAF8, LCN2,
PAH, MYL2, PROC, A2M, PCLO, ACSM3, CLEC4D, STK24, CCL13, IL18R1, PPP2R1A, TRIB3, CHCHD5, CNN3, EDF1, TRAPPC2L, CLVS1, CDH10, SCN8A, AIF1, FRRS1, NHERF2, GPD1, MDH1, ZNF362,
CLIP2, ITGB1BP1, CCL3L3, ST3GAL5, MMP8, YY1, POLM, PDE4DIP, CIDEA, ROCK2, DHH, PPAN, CALR, SUSD6, SAA2-SAA4, GP1BA, OXCT1, CDK7, NAPSA, CES1, PLK3, NOS3, USP18, NSUN4, STRN4,
SHKBP1, SCN3A, SLC20A1, RPAP1, ADORA1, CP, OTUD7B, SLFN12L, WIPF1, TET1, KCNJ2, ASCL1, CASP4, APOC2, FCGR1A, RPL27A, SELL, REG3G, APOD, GPD2, TRAFD1, CDH8, TGFB1, VAX1, DYNC1I1,
SND1, HESX1, RGR, NUDT14, PEPD, COL11A1, IFIT3, GGT5, ITPKB, CXCL10, RETREG2, KIF3A, NCF4, ZFTRAF1, PAX9, GBP4, ZNF316, USP8, IRGM, SPEG, SERPING1, SCRG1, HSD17B12, TCF12, KNG1,
GPX7, CD70, TOM1, NEK7, RASSF1, MMP12, CXCL2, RPS6KA1, VPS13C

Decreased expression (265):
AADAC, ACAP1, ACE2, ACP3, ACTL6B, ADH1C, AKR1E2, ALOX12, ALOX12B, AMACR, AMMECR1L, AMPD3, ANXA2, ARFGEF1, ARHGEF5, ASPRV1, ATXN10, AVPI1, AZIN1, BASP1, BNC1, BNIP2, BRD8, BTC, C1GALT1C1,
C1QBP, CAB39L, CALML5, CAPN9, CASP14, CCDC12, CD5, CDC25A, CDK2AP2, CDK5RAP3, CDR2L, CELSR1, CENPL, CENPV, CHFR, CHTF8, CLDN1, CLDN4, CLIC3, CNIH2, CNOT1, COL4A3, COX7A2L, CR1L, CRABP2,
CRYBG1, CTTN, CWC15, CXADR, CXCL14, CYP2S1, DGCR2, DGKA, DKK1, DLG3, DLX2, DLX3, DLX5, DNASE1L2, DPYSL3, DRAP1, DSC1, DSC3, DUSP16, DYNLL2, EFNA2, EHF, EIF4B, ELL, ELOA,
ENDOU, ENKD1, ESRP1, ESYT3, F3, FADD, FAM110A, FAM120A, FAM3B, FBN2, FCHO1, FDXR, FGFBP1, FGFR1OP2, FHIT, FOXN2, FXYD3, GABRA2, GAST, GATA5, GCAT, GCNT2, GGCT, GGH, GIT1,
GJB2, GJB3, GJB4, GJB5, GLI1, GLRX, GLYR1, GRIA3, GUCA2A, GUCY1B1, HAL, HDGFL2, HELLS, HGF, HMGCS2, HOXA1, HSD17B1, HSD17B2, IFRD2, IL13, IL13RA2, IL18, IL18RAP, IMPA2, JADE1,
JAGN1, JUN, KCTD12, KDM1A, KERA, KLF4, KLK8, KRT1, KRT25, KRT27, KRT34, KRT35, KRT77, KRTAP13-2, KRTDAP, LAMB3, LEF1, LNX1, LOC646862, LY6G6C, MBD4, MCM6, MEPCE, MNT, MRPS5,
MST1, MSX2, MTCH1, MTDH, NANS, NFE2L3, NHSL2, NLN, NPL, NSF, OPRD1, OR6A2, PAN2, PARK7, PBX2, PCM1, PDZK1IP1, PERP, PFKP, PHF13, PIK3CA, PKP1, PKP3, PPDPF, PPL,
PRDM1, PRIM1, PRKAR1B, PRRG2, PSAPL1, PSMB1, PSMC3IP, PSTPIP1, PTP4A2, PTPA, PTPN14, RAB33B, RABGAP1L, RASAL1, RBP2, RGN, RNASE1, RNF103, RNF20, RPGR, RPL13, RPL35, S100A3, S100G, SACK1G,
SBDS, SCEL, SEMA5A, SEPHS1, SEPTIN2, SERPINA12, SERPINB2, SERPINB4, SERPINB5, SFN, SH3BGRL2, SH3YL1, SKIL, SLAIN1, SLC22A1, SLC22A17, SLC22A4, SLC34A2, SLC38A2, SLC39A8, SLC48A1, SLC6A1, SPHK1, SPINK1, SPINT1,
SPTBN2, SRP68, SSTR5, STARD10, STK11, STUB1, STX18, STYX, SULT2B1, SYNJ2, SYT3, TACSTD2, TADA1, TAMM41, TEKT1, TFAP2A, TFAP2B, TFAP2C, TFF2, TGM3, TLCD4, TMBIM1, TMEM11, TMEM131, TMEM40,
TMEM45A, TP63, TRAF6, TTL, TUFT1, TULP2, TWIST1, UBXN6, UNC13B, WHR1, WWC1, XRCC1, YIPF4, ZNF282, ZNF503
